Gene list: SB-203580-6899
Species: Homo sapiens
Database: Harmonizome dataset CMAP Signatures of Differentially Expressed Genes for Small Molecules
Set type: small molecule perturbation
Association: gene-small molecule associations by differential expression of gene following small molecule perturbation
Measurement: gene expression by microarray

Increased expression (97):
CASP9, PC, RPAP1, ING1, DXO, S100A8, NEDD9, ZNF174, OGFR, EDNRA, ABCA11P, RPRM, ZC3H7B, USP48, NEK11, MXD4, MCM3AP, VPS9D1, NUMA1, MATCAP2, LHPP, DNM2, LSM4, IRF2, TWF2,
PACS1, QTMAN, WHR1, LRRC14, GABBR1, CCHCR1, TBC1D4, ETV5, SPIDR, MLLT10, SH2B1, TP53I11, SLC35A2, TFDP2, FPGT, MAP2K3, OVOL2, BAZ2A, PPP4R3A, SOD2, SLC25A21, DEGS1, THBS1, TERF1, SIGLEC7,
ARIH2, HROB, EML1, MYCL, ID4, C2CD2, BCAS1, ICOSLG, RANBP1, F11R, RPL23AP32, NUS1P3, ALS2CL, PVR, SLC7A8, SLC35C1, TRIM23, CHMP1B, PATJ, VAC14, TM2D1, PLAGL1, LYPD1, NF2, NR2F6,
CWC25, BRF2, FXR2, KPNA6, RAB3IL1, MAPK11, METTL8, TSPAN9, SEMA3F, CDC42EP1, SUMO1, LRRC41, ITM2B, CYP1A2, TTC38, FBXO5, LY6D, SRSF8, ORAI2, NPTX1, LOC647070, NFYA

Decreased expression (98):
ACVR2A ADGRE5 ADGRG2 AGPAT2 ALKBH1 ANKHD1 BAP1 BEX4 BPGM C1orf105 C1orf54 CAPG CDK3 CENPO CEP290 CLGN CLSPN CNNM1 CNR2 CRYBB2P1 CUZD1 DAPP1 DESI1 DET1 DGAT1
DMTN DUSP2 DUSP8 EHHADH ETV6 EXD3 EXTL3 FAM76A FGL1 FLT4 FRMPD1 FSTL3 GADD45G GAMT GBP2 GDAP1 GMEB1 GPR68 GRM4 GTPBP2 HNRNPA3P1 HOXC11 HYAL1 INE1 INPP1
IQSEC2 KLHL28 LHX1 LILRA6 LRFN3 MAGI1 MGC12488 MICAL1 MICALL2 MTA2 NFKBIL1 NRTN OPA3 PADI1 PARP12 PLCD1 PORCN PPT2 PREX2 PTPRM RAB11FIP5 RHPN1-AS1 RIN2 RNF39 SCNN1B
SKA1 SLC34A2 SND1-IT1 SPON2 SREK1IP1 STRA6 TAC3 TBC1D17 TENT5C TEP1 TGFB3 TIGD6 TRPM8 TUBB1 TUT1 UBTD1 USP19 WDCP XYLT1 ZDHHC14 ZNF205 ZNF506 ZNF552
